Organism: Rattus norvegicus
Source: Enrichr library DrugMatrix
Set type: genes differentially expressed in rat or human cells and tissues after a compound
Resource: https://ntp.niehs.nih.gov/drugmatrix/

Up-regulated or higher (313):
Arf4, Tfrc, Hspb8, Ahcy, Rpp14, Ube2b, Dusp5, Hypk, Ttc1, Hspa5, Chordc1, Grpel1, A2m, Acsl4, Egr1, Adtrp, Gclc, Clpx, Psmb7, Ldha, Smim7, Dram2, Rps15, H1f0, Cxcl11,
Plpbp, Ctsl, G0s2, Prdx4, Vegfa, Jun, Slc6a13, Crem, Gsta2, Ammecr1l, Ubl3, Fkbp11, Ndufb11, Hspe1, Selenof, Cpt2, Cyp3a18, Stradb, Camk1, Il1rap, Hmgcr, Yipf1, Hsd17b12, Top1, Pemt,
Usp18, Hmox1, Selenow, Depp1, Agt, Klf6, Ndufs6, Ndel1, Lcat, C4bpa, Dpyd, Rpl12, Fndc3a, Mbl1, Csad, Ldhal1, Ugt2b15, Fmo3, Fah, Npm1, Clk4, Gchfr, Tgif1, Gstt3, Nme1,
Sec11a, Sparcl1, Spp2, Fh, Rps17, Sec23b, Rcl1, Cebpd, Nfe2l2, G3bp2, Snrnp27, Rpl6, Hpn, Acaa2, Ebpl, Naxd, Gstm1, Gsta3, Tsku, Ddc, Bhlhe40, Helz2, Rpsa, Mpc1, Mdh2, Rab5if,
Skic8, Sdf2l1, Ripk4, Usp3, Ehhadh, Itih4, HSD3B, Chac1, Hp, Tmed7, Atf3, Cpeb4, Hmgcs1, SULT1C1, Rps11, Rpl39, Nipsnap1, Crot, Popdc2, Enc1, Anp32a, Mfsd2a, Atp1b1, Dnase1l3, Rgs2,
Zfp36l1, Srsf11, Plrg1, Rnf128, Bckdhb, Tpt1, Snrnp25, Tagln2, Agxt2, Sult1e1, Ier2, Ifrd1, Wdr12, Sephs2, Cstb, Emc3, Msrb1, Dcxr, Ppp1r15a, Gtf2h5, Pdcd2, Vps29, Cyb5a, Txn1, Ets2,
Cept1, Uba2, Serpina10, Slc27a2, Ppp1r3c, Hdip1, Asgr2, Ppp2ca, Khk, Psma6, Cib1, Slc20a1, Kti12, Rab11a, Ggh, Eif4e, Mgmt, Rps3a, Rhoc, Aadac, Hhex, Rps19, Gdi2, Plk2, Canx,
Cyp3a23-3a1, Cdc50a, Bag3, Arl8b, Rnasek, Rpl10, Hspa8, B3GNT1, Sec22b, Sar1b, Uqcc2, Irf7, Acta2, Cebpa, Hprt1, Rpl32, Calm2, Nme2, Bola1, Pdk4, Dnajb9, Zfp260, Babam2, Zfp36, Cmc1,
Sec11c, Tm4sf4, Trappc13, C1galt1c1, Atp5mf, Cyp2c22, Rack1, Adamts1, C18h18orf32, Dnaja2, Ctsc, Esd, Cth, Arf5, Apoa1, Ttn, Chpt1, Azgp1, Tpm4, Ivns1abp, Commd6, Btg2, Cox14, Slc38a2, Akr1d1,
Slc25a25, Ubald1, Tmem256, Tmed2, Manf, Ankrd13c, Gck, Tbca, Dusp11, Mrpl16, Stbd1, Chka, Cfi, Ndufa5, Ephx2, Rbp1, Tmem39a, Tat, Mpst, Otc, Osgin1, Eif2s1, Cxcl1, Gadd45a, Tsc22d3,
Prdx1, Echs1, Glyatl2, Cyp2c6, Fos, Orm1, Acadvl, Sds, Ywhah, Rps6, Herpud1, Pnrc1, Fcgrt, Mrpl53, Pgrmc1, As3mt, Tsc22d1, Pgcka1, Serpina3n, Pawr, C4bpb, Tmem14c, Eif4a1, Ufsp2, Sik1,
Zfp354a, Yipf5, Pfdn1, Fmc1, Erlin1, Fth1, Junb, Atp5f1c, Timm10, Nr1h4, Atp5pb, Pdlim1, Ca3, Rpl10a, Creld2, Decr1, Trib1, Lamp2, Prdx2, Cdo1, Cox5a, Fzd5, Yrdc, Apoe, Use1,
Timm23, Uox, Ppa1, Cyp51, Retreg1, Rps10, Cycs, Rnf139, Vtn, Pck1, Gnpnat1, Psme1

Down-regulated or lower (287):
Abcb11, Abcc2, Abcc6, Acly, Acox1, Acss2, Adh1c, Adhfe1, Adipor2, Akr1a1, Akr1c14, Akr7a3, Alad, Alb, Aldh3a2, Amacr, Amfr, Ang, Apcs, Apoa2, Apoc1, Arap1, Arl6ip5, Atp1b3, Atp5f1a,
Atp5mc1, Atp5mc3, Avpr1a, Baat, Bach1, Banf1, Bkgd, Brox, Bsg, C13h1orf115, C1qa, C1qb, C2, C3, C9, Carhsp1, Cavin3, Ccdc47, Ccl6, Cd14, Cd74, Cdh17, CES5, Churc1, Cideb,
Cisd1, Cisd3, Clu, Cmtr1, Coa5, Commd5, Comt, Copb2, Cope, Cops6, Cops9, Copz1, Cp, Cpb2, Creg1, Csrp1, Ctdsp1, Cxcl12, Cxxc5, Cyp1a2, Cyp2a2, Cyp2c11, Cyp2e1, Cyp7a1, Dars1,
Ddx6, Dek, Dgat2, Dhrs3, Dhtkd1, Dmgdh, Dnpep, Dpp4, Dpys, Dus1l, Dynlt3, Ebp, Echdc2, Eci3, Eef1b2, Eef1g, Eef2, Ei24, Eif2s2, Eif5, Ephx1, Erp29, Etfb, Ethe1, F10,
Fabp1, Fabp7, Fads1, Fads2, Fam120a, Fasn, Fbp1, Fbxo7, Fetub, Fgb, Fmo1, Ftcd, G6pc1, Gabarap, Gamt, Gars1, Gbe1, Gc, Gjb1, Gk, Glod4, Glod5, Glul, Gnb1, Gnmt,
Grhpr, Gusb, Hadh, Hao2, Hmgn1, Ibsp, Ifngr1, Inmt, Insig2, Ip6k1, Isca2, Itih3, Kat2b, Kcna2, Pnp, Klkb1, Kynu, Lhpp, Lipc, Lman1, LOC120101643, LOC120102456, Lrp1, Lypla1, Macroh2a1,
Mag, Map2k5, Map3k12, Marchf6, Mat1a, Me1, Mgat3, Mgat4b, Mgst1, Mif, Mpnd, Mrfap1, Mrpl43, Mrps16, Mrps5, Msrb2, Mst1, Mtarc1, Mtarc2, Mtdh, Mvk, Ndufa3, Ndufaf8, Ndufb5, Ndufb7,
Ndufs7, Ndufv2, Nedd4, Nfib, Nit1, Nrep, Nsdhl, Pacc1, Papss2, Pccb, Pecr, Perp, Pgam1, Pgk1, Phb2, Pigr, Pitpnb, Pkdcc, Pklr, Plbd1, Plcg1, Plg, Plpp3, Pmvk, Pon1,
Prph, Psma2, Psmb10, Psmb4, Psmd2, Psmd4, Psme2, Psme4, Ptpn11, Pts, Pttg1ip, Pxmp2, Pyroxd2, Rab38, Raly, Ran, Rarres2, Rbm10, Rbpms2, Rcbtb2, Rdh7, Reep6, Retsat, RGD1561181, RGD1565157,
Rida, Rnase4, Rnf10, Rpl23, Rps8, RT1-Da, Samm50, Sccpdh, Scp2, Sdc2, Sdhb, Sdhd, Selenop, Serf2, Serp1, Serpina3c, Serpind1, Serping1, Sert1, Shmt2, Sigmar1, Slc22a18, Slc38a3, Slco2b1, Slpi,
Smpd1, Snw1, Snx3, Sparc, Sptbn1, Sqor, Srd5a1, Srsf5, Stac3, Stap2, Stard10, Sult1a1, Sult2a1, Sypl1, Taldo1, Timm8a1, Tmem135, Tmem150a, Tmem176a, Tmem205, Tmem223, Tpcn1, Trap1, Tst, Ttc13,
Tubb4b, Ugp2, Upb1, Uqcrh, Urah, Uso1, Vdac3, Vkorc1, Wdr83os, Xpo7, Ybx1, Zfhx4

Set: Methocarbamol-1125 mg/kg in CMC-Rat-Liver-3d
